Silenced gene: C14orf119
Species: Homo sapiens
Database: CM4AI KOLF21J CRISPRi Gene Perturbation Atlas, Harmonizome

Up-regulated genes (249):
BTN1A1, BMP7, CAPS, PCDHGA12, FPR1, ART4, MFAP4, MAEL, TGFA, TRIM52, SDR42E1, CYS1, SPOPL, ASCL5, CAPN14, SMIM43, ATP6V1H, ZNF804B, LMOD2, RLBP1, LIFR, SPACDR, FATE1, TLDC2, CDKN2B,
ZNF648, TRAPPC3L, CPLX1, ITGA11, SPATA22, FRAT2, CCDC9B, LPO, RXFP2, KCNV1, DCAF4L2, STK10, CLEC20A, DCLK3, PCDHGB1, ACSL5, SLC22A7, GKAP1, TRIM74, CDHR4, ABCG8, NPFFR1, APH1A, OR51Q1, TRIB3,
CSTB, CGA, LURAP1, AMH, LOXL3, CHAT, BMP3, EMP1, ISLR2, DES, FGD2, RYK, EXOC3L4, ASB9, SPTLC2, HK3, POLR2A, DIRAS3, TOB2, POU3F2, SCRT1, CSAG1, FAM156B, SLC9A1, COXFA4L2,
TACSTD2, ADGRA3, PADI1, CSAD, STOML1, PLGLB1, FGR, SIX1, SULT2B1, SIM2, CLDN2, MYLK2, CD8A, DCLRE1A, SLX1A, SERPINA6, ACSM5, TAF9, NOD2, GLOD5, FAM209A, AKR1C2, CD33, CRB1, DMGDH,
PRPF38A, COL6A6, RPL3L, SCIN, EXOC3L1, TNFRSF9, DIP2C, SERPINE3, CD68, LY6G6C, EOMES, FOXA2, TUBA1C, CENPK, MST1, GYPB, RRM1, OPRL1, EPS8L3, TTC9B, NDUFAF7, SCNN1B, NRIP3, FUT6, ZNF521,
DAB2, FDX2, FAM3D, PDYN, CACNG3, PCDH8, CYP2C18, GPR63, WFDC11, UCP1, RGS13, FDXR, OTOS, PBOV1, NFKBIE, GCKR, CBX4, CD79A, BTC, C7orf33, LZTS1, KCNJ12, KCNE2, KCNC2, BTNL2,
CTSE, RBP1, BCL2L10, GPR20, GLIPR1L2, NRGN, GDPD4, SLC39A9, RGS4, ZP2, UQCC4, PLOD1, CPO, OR2A1, RAI2, CACNA1S, SEMG1, UGT1A6, SPAG6, TNFRSF13B, CYP26A1, CYP4A22, AADACL4, GRAP2, STK25,
P2RY8, SLIT2, HSPD1, SLC7A13, GPAT2, PAPOLB, TMEM25, LRIT3, FOXC1, LGMN, MYH7, BNC1, CATIP, CEP295NL, TNFAIP8, PRG2, SOWAHB, PSG3, SIX2, ABCB1, PCDHGA2, EPHA1, INAFM1, COL17A1, NXNL1,
NDUFB5, ACVRL1, C5orf58, OR9Q1, TBC1D30, TMIGD3, RUNX3, SLC6A13, LTA, PNLIPRP1, S100B, CIB4, UTS2, CYP3A4, MYADML2, ERVFRD-1, THPO, A1CF, MEIG1, ACE2, FOXD1, CWC22, CFAP97D2, FOXC2, FAM135B,
ASIC4, POTEC, GJA10, ENTPD8, WBP4, DNAH3, BCDIN3D, FIMP1, ATP12A, PRR15L, GALNT15, KRT23, C1orf105, C1QTNF1, WFDC10A, KHDC3L, TMCO1, PRELP, CCNP, TRPC5OS, CABP4, APOBEC4, SPINK9, AKR1D1
